CPC006 NCIH596 6H-BRD-K43620258-80.0
Homo sapiens, Enrichr library LINCS L1000 Chem Pert

Set type: genes differentially expressed after treatment with a drug or compound
Resource: https://clue.io/

Up-regulated or higher (130):
PLEKHH3, GINS2, DLGAP4, CCHCR1, ALG12, TBC1D1, SLC14A2, ENDOU, CLDN15, APMAP, CPD, LEPR, TRIM13, DDX28, MTMR7, PHKB, HOMER2, NPR1, CTBP2, ITGB1, KERA, AMDHD2, LILRA5, HTR2C, GJB3,
ALG8, ITGA2B, CDC40, HUS1, KDM5B, SH3BP5, TAOK2, DTNA, NOX4, ZNF148, MNAT1, BRD3OS, HNF4G, AKR1B1, LAP3, CLN5, ACSF2, TCERG1, CDK10, SQLE, DGAT1, HTR5A, ATP11A, TAF4, HUNK,
ARIH1, EN1, RBKS, NEU2, ARHGEF3, MT1G, NFKBIB, FSCN1, BAHCC1, LSM14A, HEMK1, ALDH7A1, ATP6V0E1, CYP51A1, OGFRL1, VEGFA, JPT2, CFH, KBTBD2, IQSEC3, CAPG, FBXL12, CACNG5, KAT8, USP15,
NQO2, FAM149B1, PRPSAP2, HEBP1, PATJ, TCP10L3, KDM4A, C1orf35, EMC7, CARMIL1, ATP1A1, GZMA, DNAI2, WASHC3, GYS1, KCNK5, MTCL1, SSTR3, ATP5F1D, UBQLN2, DKK3, DBI, NBR1, CA14, HAVCR1,
ADCYAP1, MAP2K2, PPFIBP1, ATXN10, BMP10, LMO4, NPC1, ATP2C1, ARHGAP35, CACNG4, INF2, ZKSCAN5, KBTBD11, FRMPD1, LRRC14, NABP1, NCR3, ATP2B1, PNMA2, ARHGAP33, FBXO9, MEIS3P1, CACNB2, DICER1, NOS3,
CEP76, LAMB1, MARS1, AK2, PSG1

Down-regulated or lower (101):
LMF2, ASH1L, LINC01558, AICDA, TGFBR2, ADGRB3, ANKRD55, DOT1L, IFI44L, APOC4, NGRN, PAFAH1B3, ZSCAN12, APOD, COPE, BABAM2, ADCK2, CASP7, CCND3, BCAT1, CD55, IDH2, MELK, GNG11, FEV,
CDKN2D, SUGCT, BCAT2, CPNE3, SATB1, CEP135, AKR1C1, CASKIN2, FAM222B, ATP6V1D, CCL22, ABCC6, PLXND1, ATXN7L1, TMEM267, ASGR2, COX7B, AOAH, CDC14B, CRB1, STAT5B, OXCT1, CASP3, ANKS1A, FGFR2,
CHST3, APRT, HCG4B, CUL4B, IGFBP1, COMT, RAB27A, ADAM3A, CYTL1, ZSCAN16, ANKRD7, DTNB, CCL5, DAXX, ZYX, EHMT1, CAPRIN2, AP3S2, CD164, MBNL1, ZNF79, UBE3C, PSMG1, SMC4, BRCA2,
DENR, TWF2, POP4, KIR3DL1, EPX, CDC14A, ZZEF1, CNOT3, AGGF1, CETP, ABCC8, EIF1AX, RNPS1, HSPA1A, COPB2, ACTR5, TMEM258, DLK2, DEGS1, EVA1B, CABP1, IFT81, CHL1, AKT1, RAB11B,
CNOT8
